# Cinalukast

Organism: Homo sapiens
Source: Enrichr library LINCS L1000 Chem Pert Consensus Sigs
Set type: genes differentially expressed after treatment with a drug or compound
Resource: https://maayanlab.cloud/sigcom-lincs/#/Download

Up-regulated or higher (248):
GSTO1, PDE4D, HIPK3, MT1X, VCAN, TFPI, ARHGEF40, QPCT, KCNJ15, MICAL2, NPRL2, GLIPR1, SECTM1, XPNPEP1, GZMA, CD8B, SELENBP1, SFRP1, CDH2, WFDC2, SLC29A1, SPINK1, PNMA8A, FGF13, AGPS,
PLAAT4, MBOAT7, GZMB, AOC3, SPOCK1, BCL6, TLR4, TIMP3, HNRNPUL2, TMT1A, PLCB3, CCL2, ACKR1, TANK, LSM5, STC1, SPINT2, TBX3, PLAT, PRF1, GASK1B, TSPAN13, SLC20A1, CBLB, EGF,
JCHAIN, CANT1, NPY1R, CYP4B1, PDIA3, CXCL12, PCP4, ARL4D, HOXB7, A2M, CCL13, AHNAK, TUBB6, GSN, HPCAL1, MYH11, POSTN, ADD3, ICAM1, CCL5, ISLR, TAGLN, FGL2, DMBT1, FAXDC2,
AP2B1, XYLT1, PLK1, IL6, UBE2S, SEMA6A, GLRX5, EHD3, NPEPL1, MT1E, ANPEP, COL15A1, CTSZ, MEX3D, HS3ST3A1, ATP6V0E2, RNF128, PDGFD, EDNRB, MUC2, SLC2A3, KRT18, HGF, TMEM14A, TCN1,
TENT5C, GBP1, VAMP1, MT1G, HSD17B2, AKAP7, HOXA10, BMP2, FABP1, S100A6, TSPAN4, FRY, HSPA1A, EIF4G1, UBL5, HLX, ENPP2, CREBL2, PDZK1, TAF15, PTTG1, ZEB2, YKT6, CIAPIN1, GATA6,
EMP1, ZFP36L1, STAT5B, CST7, ITK, REEP5, PIGR, RPA3, AGL, MMP14, PLSCR4, CLTB, GALC, ECI2, CILP, EGLN1, SERPINE1, CKB, CLEC10A, TRAPPC3, CTSH, TGFB1I1, HOXA11, MZT2A, FUT8,
GPR171, MXRA5, NPC2, UBE2E3, CLIC2, CCR2, CCND2, DLC1, TFF1, PRAME, AK4, GPX3, PPP2R5E, MGP, RCAN1, NT5DC2, DCK, C1RL, VAPA, MT1HL1, TAGLN2, ESR1, CXCL9, MT1F, PWP1,
MT1H, RFC5, HEPH, APOL1, ARHGEF6, SPON1, CCL19, CNN1, FAP, SORBS1, PHLDA1, EFHD1, SOD1, F2R, CDH1, CDKN1B, TIAM1, TGFBR3, AXL, COL4A2, TFF3, KLRB1, GZMK, LPXN, AKR1B10,
TGFBR2, RGS5, HSPA2, DHRS11, CD8A, DIO1, ABR, F3, NETO2, SPINK4, SLC11A2, GEM, P2RY14, FTO, CRYAB, SPARC, MGST3, ANKMY2, PRKACB, PRDX2, PCGF2, NAV2, AP2M1, AOC1, PLN,
RAC2, SPRED2, IGF1, CD27, PHACTR2, SULF1, LASP1, HHEX, MAMLD1, UBE3B, EIF5, SERPINA1, TGIF1, NKG7, RUSC1, LPP, SMARCA1, CDC20, PLAU, STX7, NOTCH2, CTSE, COPS7A

Down-regulated or lower (246):
ABCC1, ABCC4, ABHD6, ABLIM1, ACAD8, ACSL1, ACTN2, ADGRG2, ADM, ADO, ALCAM, ALOX15B, AMPD3, ANXA3, APOC1, AQP3, ARG1, ARID5B, ARMCX3, ARNT2, ASRGL1, ASS1, ATP6V0A4, AUTS2, BASP1,
CADM1, CALML5, CAMP, CARMIL1, CASP10, CAV1, CAV2, CD300A, CD40, CD52, CEACAM5, CELSR1, CEMIP, CHAC1, CHKB, CHODL, CHST15, CKM, CLCA2, CLDN10, COCH, COG7, CP, CPE, CPT1A,
CRK, CSRP3, CST6, CXADR, DCAF10, DDIT4, DEFA4, DFFA, DSC3, EEF1D, EFNA1, EIF2S2, EIF3D, ELOVL4, EMC2, EMX2, EPB41L4B, ESRRG, FGFR2, FLG, FLRT3, FXR1, FXYD5, FZD10, G0S2,
GAL, GALNT6, GALNT7, GNA15, GPR37, GRB7, GSDME, HBB, HDAC9, HERC5, HEY1, HLA-B, HLA-F, HOMER3, HSPA8, IDH2, IER2, IFNAR1, INHBB, INSM1, ITM2A, KHDRBS3, KIF3B, KLHL41, KLK10,
KLK11, KLK5, KLK6, KLK7, KLK8, KRT1, KRT13, KRT17, KRT23, LAMP3, LCN2, LDB3, LPAR1, LRIG1, LTF, LY6D, LY6E, LYPD1, LYPD3, MAP1A, MB, MDK, MECOM, METTL18, MGLL,
MID1IP1, MIPEP, MSMO1, MSRB1, MTUS1, MUC16, MYBPC1, MYH2, MYL1, MYL2, MYO6, NBEA, NCAPD3, NEFH, NPAS2, NPTX2, NRCAM, NSG1, NUDT11, NUP85, NXN, PAEP, PAN2, PCDH9, PDPN,
PDZD2, PERP, PHACTR4, PI3, PKIA, PKP1, PLA2G4A, PLIN3, PLXNB2, POLD4, PPDPF, PPL, PRPS2, PRUNE2, PSAT1, PTN, PTPRZ1, PUF60, PXDN, RBM34, RBP1, RCN1, REEP1, RET, RFK,
RHOD, RLN1, ROBO1, RPS4Y1, RPS6KA2, RRAS2, RRP8, RSL1D1, S100A7, S100A8, S100A9, SC5D, SCEL, SCG2, SCGB2A1, SCML1, SCYL3, SDC1, SERPINB2, SH2B2, SLC12A2, SLC1A3, SLC22A4, SLC2A5, SLC35F2,
SLC38A2, SLC7A11, SLCO3A1, SLN, SLPI, SMAD1, SORL1, SPA17, SPAG1, SPEN, SPINK2, SPRR1B, ST6GALNAC5, SUPV3L1, SYT1, TCTA, TEX10, TFAP2C, TGFB1, TIMM22, TKT, TMEM268, TMSB15A, TNFRSF21, TNFSF10,
TNNC1, TNNC2, TPBG, TPM4, TRIM14, TRIM36, TSPAN12, TTC9, TUFT1, TUT7, VLDLR, VPS28, VPS72, WASHC4, ZFPM2, ZIC1, ZKSCAN1, ZNF430, ZNF652, ZNF91, ZNF93
